Gene list: SCO1
Species: Homo sapiens
Database: Harmonizome dataset CM4AI KOLF21J CRISPRi Gene Perturbation Atlas
Description: SCO1 cytochrome c oxidase assembly protein. Mammalian cytochrome c oxidase (COX) catalyzes the transfer of reducing equivalents from cytochrome c to molecular oxygen and pumps protons across the inner mitochondrial membrane. In yeast, 2 related COX assembly genes, SCO1 and SCO2 (synthesis of cytochrome c oxidase), enable subunits 1 and 2 to be incorporated into the holoprotein. This gene is the human homolog to the yeast SCO1 gene. [provided by RefSeq, Jul 2008] (NCBI Entrez Gene Database, 6341)
Set type: gene perturbation
Association: gene-gene perturbation associations by differential expression of gene A following perturbation of gene B
Measurement: gene expression by RNA-seq

Increased expression (236):
GPR35, PCDHA1, PCDHA7, MAB21L3, SFRP4, PNLIPRP1, PRB3, MC1R, UPB1, CPB2, ACTL8, MS4A4E, PLEKHN1, AQP5, LOX, CFAP52, TUBA4B, SLC17A6, BTBD19, INSM1, KCNK2, CSTA, PEAR1, RAX, FGD2,
WDR87, SLC9A4, GPR52, SPINK4, LRRD1, PPBP, FGL2, CSTL1, ARHGAP36, ACKR5, BHMT2, SULT6B1, VCX, RNF39, KIAA1755, GRM8, ANXA2R, RBP3, FCGR3B, OXT, MANEAL, TNFSF10, PCDHGA12, CXCL2, CYP4F12,
LCOR, PTGER1, RPL39, KHDC3L, RLN3, PNOC, IRX5, SIX6, TUT4, ERVW-1, ZAR1, MGAT4A, FIMP1, TAF9B, SMLR1, SLC2A7, DEPP1, PLAAT2, FAM240C, ACP4, CFAP299, STPG3, PPDPFL, SPDYE9, VXN,
CABCOCO1, SAG, LY6H, OR8D4, CCR6, H1-6, RLBP1, ELAVL4, FPR1, HBA2, P2RY6, OR2AT4, CYP3A4, IMPG2, GATA3, SYT15, MS4A5, VCX3A, ADIG, CCR3, EXOC3L1, TEKTL1, GP5, MAB21L1, DIAPH1,
MCCD1, ISLR, CPO, COMP, CATIP, KLK4, ECM1, TBC1D26, FCRLB, PLA2G12B, SPHKAP, CPA3, A3GALT2, CST1, POF1B, EFCAB3, LCT, NXNL1, C18orf63, EFCAB9, SYNE3, NIM1K, CYP1A1, C11orf16, SPINK9,
SPATA3, NCR3, CD27, IFI35, TNFSF15, ETV3L, PLA2G5, CNGB1, GJC2, ACSM2A, GOLGA8N, GCSAML, OR4M2, STOML3, DLGAP5, CFB, NLRP6, SERPINB4, SPDYE2B, CHRM1, SH2D1B, CYP2C19, PFN4, CYP2D6, RHAG,
AGBL4, KIF18A, TGM2, C8orf33, TGM4, DRD2, GPR142, HEPN1, PGM2L1, ARHGAP25, UHRF2, FBXW7, FPR3, MND1, ZNF195, HARS1, ANKMY1, MB, LRRC61, SLC25A15, POMK, MKLN1, BOLA1, TRMT112, FAM168A,
EDEM1, XPOT, COQ10B, ZNF684, MEIKIN, WDR62, RBPJL, MDP1, R3HDM4, KNL1, MRAP, PSME2, MARK3, LEPR, NEO1, SKIC8, ATIC, ZNF549, DHRS12, BACE2, DYSF, SLC43A1, ADAMTSL1, PIANP, RAPGEF1,
EGLN1, RARS2, IFT54, TYRO3, COX15, GABBR2, PDHX, ZFP82, SEC22C, SYT7, TRO, MISFA, GON4L, CANT1, RPS7, FBN2, LAMC1, ELMOD2, IL13RA1, ZNF280C, PPP1R7, PGM2, NDUFA6, CA8, ZNF350,
PARG, SLC23A2, PIGB, TRAF2, SLC37A4, GLT8D2, WDR90, USP9X, SLC16A9, MPC1, TMEM53

Decreased expression (150):
- OGDHL (oxoglutarate dehydrogenase L)
- GBGT1 (globoside alpha-1,3-N-acetylgalactosaminyltransferase 1 (FORS blood group))
- VPS45 (vacuolar protein sorting 45 homolog)
- ABCC8 (ATP binding cassette subfamily C member 8)
- PLAC8 (placenta associated 8)
- RNF38 (ring finger protein 38)
- PLD6 (phospholipase D family member 6)
- TNFRSF12A (TNF receptor superfamily member 12A)
- AK4 (adenylate kinase 4)
- TOMM22 (translocase of outer mitochondrial membrane 22)
- IQSEC3 (IQ motif and Sec7 domain ArfGEF 3)
- SSR1 (signal sequence receptor subunit 1)
- INSL6 (insulin like 6)
- ENTPD3 (ectonucleoside triphosphate diphosphohydrolase 3)
- TREH (trehalase)
- SART1 (spliceosome associated factor 1, recruiter of U4/U6.U5 tri-snRNP)
- MRPL55 (mitochondrial ribosomal protein L55)
- IDO1 (indoleamine 2,3-dioxygenase 1)
- SELENOV (selenoprotein V)
- NXT2 (nuclear transport factor 2 like export factor 2)
- SUCLG1 (succinate-CoA ligase GDP/ADP-forming subunit alpha)
- IL18BP (interleukin 18 binding protein)
- ABCG4 (ATP binding cassette subfamily G member 4)
- SLC31A2 (solute carrier family 31 member 2)
- LIMD1 (LIM domain containing 1)
- TGOLN2 (trans-golgi network protein 2)
- KDELR1 (KDEL endoplasmic reticulum protein retention receptor 1)
- RPS6KA4 (ribosomal protein S6 kinase A4)
- MOGAT3 (monoacylglycerol O-acyltransferase 3)
- LGR5 (leucine rich repeat containing G protein-coupled receptor 5)
- RGPD1 (RANBP2 like and GRIP domain containing 1)
- TNMD (tenomodulin)
- COL15A1 (collagen type XV alpha 1 chain)
- DNAH1 (dynein axonemal heavy chain 1)
- SLC22A7 (solute carrier family 22 member 7)
- MUC20 (mucin 20, cell surface associated)
- CLCNKA (chloride voltage-gated channel Ka)
- TNIP2 (TNFAIP3 interacting protein 2)
- GIPR (gastric inhibitory polypeptide receptor)
- APOBEC3G (apolipoprotein B mRNA editing enzyme catalytic subunit 3G)
- POU2F3 (POU class 2 homeobox 3)
- PRRT4 (proline rich transmembrane protein 4)
- ULBP3 (UL16 binding protein 3)
- PCDHB16 (protocadherin beta 16)
- PCDHB12 (protocadherin beta 12)
- MAP1LC3C (microtubule associated protein 1 light chain 3 gamma)
- TBX22 (T-box transcription factor 22)
- IFT70B (intraflagellar transport 70B)
- FAM167A (family with sequence similarity 167 member A)
- MLANA (melan-A)
- CYTIP (cytohesin 1 interacting protein)
- PCDHB3 (protocadherin beta 3)
- COL19A1 (collagen type XIX alpha 1 chain)
- TUBB8 (tubulin beta 8 class VIII)
- H3-7 (H3.7 histone (putative))
- SMKR1 (small lysine rich protein 1)
- TEX29 (testis expressed 29)
- ZNF2 (zinc finger protein 2)
- PDE11A (phosphodiesterase 11A)
- IER5L (immediate early response 5 like)
- CCNI2 (cyclin I family member 2)
- PDHA1 (pyruvate dehydrogenase E1 subunit alpha 1)
- THEMIS2 (thymocyte selection associated family member 2)
- RELN (reelin)
- ABCG8 (ATP binding cassette subfamily G member 8)
- NUTM2E (NUT family member 2E)
- PDCL2 (phosducin like 2)
- RAD9B (RAD9 checkpoint clamp component B)
- MST1 (macrophage stimulating 1)
- EPO (erythropoietin)
- OR52N2 (olfactory receptor family 52 subfamily N member 2)
- BAHCC1 (BAH domain and coiled-coil containing 1)
- MORN2 (MORN repeat containing 2)
- TLCD3A (TLC domain containing 3A)
- ARHGAP39 (Rho GTPase activating protein 39)
- RAB8A (RAB8A, member RAS oncogene family)
- DMWD (DM1 locus, WD repeat containing)
- PARP2 (poly(ADP-ribose) polymerase 2)
- ZNF79 (zinc finger protein 79)
- SFRP1 (secreted frizzled related protein 1)
- TSPAN17 (tetraspanin 17)
- PUS1 (pseudouridine synthase 1)
- RALGPS1 (Ral GEF with PH domain and SH3 binding motif 1)
- PDE1A (phosphodiesterase 1A)
- ODAD4 (outer dynein arm docking complex subunit 4)
- GPATCH3 (G-patch domain containing 3)
- DCAF5 (DDB1 and CUL4 associated factor 5)
- TOX2 (TOX high mobility group box family member 2)
- SOX11 (SRY-box transcription factor 11)
- DCLRE1A (DNA cross-link repair 1A)
- ZNF594 (zinc finger protein 594)
- PLXNA1 (plexin A1)
- NCAM1 (neural cell adhesion molecule 1)
- PSMB1 (proteasome 20S subunit beta 1)
- SERPINI1 (serpin family I member 1)
- MYB (MYB proto-oncogene, transcription factor)
- NDN (necdin, MAGE family member)
- LZTS1 (leucine zipper tumor suppressor 1)
- ECSIT (ECSIT signaling integrator)
- NPAT (nuclear protein, coactivator of histone transcription)
- MTSS1 (MTSS I-BAR domain containing 1)
- CAMK4 (calcium/calmodulin dependent protein kinase IV)
- DIO2 (iodothyronine deiodinase 2)
- CHMP2B (charged multivesicular body protein 2B)
- LSM4 (LSM4 homolog, U6 small nuclear RNA and mRNA degradation associated)
- SOX10 (SRY-box transcription factor 10)
- LRRC19 (leucine rich repeat containing 19)
- BTN3A3 (butyrophilin subfamily 3 member A3)
- STK31 (serine/threonine kinase 31)
- RBM22 (RNA binding motif protein 22)
- HMGCR (3-hydroxy-3-methylglutaryl-CoA reductase)
- CETN3 (centrin 3)
- LMNB2 (lamin B2)
- VSTM2B (V-set and transmembrane domain containing 2B)
- SLC5A9 (solute carrier family 5 member 9)
- GABRE (gamma-aminobutyric acid type A receptor subunit epsilon)
- GADD45G (growth arrest and DNA damage inducible gamma)
- FBLN2 (fibulin 2)
- EIF4A3 (eukaryotic translation initiation factor 4A3)
- PICK1 (protein interacting with PRKCA 1)
- AIMP2 (aminoacyl tRNA synthetase complex interacting multifunctional protein 2)
- DGKQ (diacylglycerol kinase theta)
- GABRA2 (gamma-aminobutyric acid type A receptor subunit alpha2)
- SLC25A39 (solute carrier family 25 member 39)
- NCLN (nicalin)
- TMEM154 (transmembrane protein 154)
- NR3C1 (nuclear receptor subfamily 3 group C member 1)
- RFX8 (regulatory factor X8)
- GCC1 (GRIP and coiled-coil domain containing 1)
- FEM1B (fem-1 homolog B)
- KIAA1217 (KIAA1217)
- CRLF1 (cytokine receptor like factor 1)
- TIMM29 (translocase of inner mitochondrial membrane 29)
- AURKAIP1 (aurora kinase A interacting protein 1)
- TFPT (TCF3 fusion partner)
- NTN1 (netrin 1)
- FRAT2 (FRAT regulator of Wnt signaling pathway 2)
- RHD (Rh blood group D antigen)
- FH (fumarate hydratase)
- MKRN2 (makorin ring finger protein 2)
- INPP4A (inositol polyphosphate-4-phosphatase type I A)
- PAQR9 (progestin and adipoQ receptor family member 9)
- ACVR2A (activin A receptor type 2A)
- LPAR4 (lysophosphatidic acid receptor 4)
- ANXA7 (annexin A7)
- DHX36 (DEAH-box helicase 36)
- POU3F1 (POU class 3 homeobox 1)
- CSRP2 (cysteine and glycine rich protein 2)
- RBMX (RNA binding motif protein X-linked)
- PA2G4 (proliferation-associated 2G4)
